Gene list: CPC006 PC3 24H-chemistry 1735-44.4
Species: Homo sapiens
Database: Enrichr library LINCS L1000 Chem Pert
Set type: genes differentially expressed after treatment with a drug or compound
Resource: https://clue.io/

Up-regulated or higher (17):
ACTL7A, ADH5, ARID4B, CDHR1, CNTN1, EID1, GAPDH, HTR5A, IGF2R, IGFALS, ITGB5, NRP1, PLXDC1, PYGL, SLC19A4P, SRC, ZNF821

Down-regulated or lower (4):
DPF2 ANAPC5 GABBR2 FERMT2
